Set: LJP008 A549 24H-azacitidine-0.12
Species: Homo sapiens
Database: Enrichr library LINCS L1000 Chem Pert
Set type: genes differentially expressed after treatment with a drug or compound
Resource: https://clue.io/

Up-regulated or higher (3):
SYNM, SLC38A1, PHGDH

Down-regulated or lower (8):
- CAMK2N1 (calcium/calmodulin dependent protein kinase II inhibitor 1)
- CDH3 (cadherin 3)
- CFI (complement factor I)
- MAPK13 (mitogen-activated protein kinase 13)
- PON2 (paraoxonase 2)
- RNF128 (ring finger protein 128)
- SERPINA5 (serpin family A member 5)
- TM4SF1 (transmembrane 4 L six family member 1)
